Organism: Homo sapiens
Source: Harmonizome dataset Tahoe Therapeutics Tahoe 100M Perturbation Atlas
Set type: drug perturbation
Association: gene-drug perturbation associations by differential expression of gene following drug perturbation
Measurement: gene expression by RNA-seq

Increased expression (100):
B2M, GCLC, FTL, AKAP13, LMO7, EXT1, TPT1, LCN2, HSP90AA1, MACC1, ZNF292, RPS6, SFTPA2, HLA-A, DST, GOLGB1, PPP1R15A, RPL34, TMC5, RPL35A, ACTG1, PTMA, HSP90AB1, RPS8, IFI27,
SIK3, MT2A, VEGFA, RAB7A, MAP3K5, HLA-B, FNIP1, HKDC1, RPL37, MAP7, RPL19, FTH1, GAPDH, ITGA2, PIBF1, MGAT5, EPS8, SIPA1L2, RPL23, RPS13, HSPA9, SAMD4A, RPS3, PABPC1, RACK1,
RPS27, RPL26, GULP1, RPLP0, EGR1, ERN1, RPLP1, KYNU, ERC2, RPL9, ANKHD1, HSPD1, CSTB, HIVEP2, IGF2BP2, RPS16, TTC3, GOLGA4, IFI6, POTEF, EIF1, SMAD3, RPS24, RPL31, ATF4,
DSTN, HSPH1, RFFL, IFITM3, DUSP10, MCU, FRMD5, SERINC5, MCTP1, SEPTIN9, SEC24A, DCBLD2, RPL7A, RPS19, SEC31A, MON2, ZFP36L1, COG6, ADAR, KRT19, RPS29, TRERF1, RPS12, SF3B2, N4BP2L2

Decreased expression (100):
DNAJC15, CYP3A5, ARHGAP26, SNTB1, GMDS, UBC, AHNAK, BTBD9, RUNX1, RNF43, PRKCA, TXNIP, ZMYND8, SQSTM1, STS, CHST11, NPSR1, PRELID2, STK24, ACTN4, TOP2A, STAT1, ANXA2, EHF, EGLN3,
SLC12A2, ELF3, ITGA6, ERRFI1, ATP10B, PLSCR2, LRCH1, JUN, ANKRD10, EZR, GPRC5A, IGF1R, SORBS1, PDIA4, DIAPH3, SSH2, TRIO, MLPH, SH3PXD2A, TMEM62, ENOX1, EPHB2, EFNB2, DDX60, MEIS2,
PTBP3, VMP1, MSI2, AGAP1, UBAC2, PLSCR1, NCOA7, HSP90B1, TUFT1, HDAC4, ATP11A, NRIP1, ST14, DDX60L, POLR2A, FMN1, VPS37B, NKD1, RFC3, PARP14, ZNF207, MX1, PRKCE, TNFRSF10B, FAT1,
RALGAPA2, BICRAL, TNS4, STK39, MECOM, ZNRF3, LNX1, VPS13B, DDX17, GRIN2B, WDR1, MYH9, SAMD12, DOCK1, NAALADL2, WDR26, MAP2K6, NIBAN2, PAN3, COPB1, FNDC3B, CCDC146, UBR5, YWHAZ, ZBTB20

Gene set: Brivudine_COLO 205
Brivudine perturbation in COLO 205 cell line (Tahoe Therapeutics)
